Organism: Rattus norvegicus
Source: Enrichr library DrugMatrix
Set type: genes differentially expressed in rat or human cells and tissues after a compound
Resource: https://ntp.niehs.nih.gov/drugmatrix/

Up-regulated or higher (244):
A2m Aadat Abcb11 Abcb6 Abcc2 Acaa1b Acadm Acadvl Adgre5 Adh1c Adi1 Adora1 Adora3 Afg3l2 Akr1a1 Akr1c14 Akr1c3 Akr1d1 Akr7a3 Alad Alb Amacr Amfr Anapc2 Aox1
Apoa1 Apoa2 As3mt Asgr2 Atp5f1a Atp5mf Bri3 Bsg C13h1orf115 C3 C5h1orf210 C5h1orf50 C7h8orf82 Cdh1 Cdipt Cdv3l1 Cept1 Cert1 Cisd1 Cldn3 Cnn3 Cnot8 Copa Copb2 Cpb2
Cpn1 Cpt1a Ctsh Cxcl12 Cyb5a Cyp2c6 Cyp2e1 Cyp2f4 Cyp3a18 Cyp3a23-3a1 Dazap1 Ddx1 Ddx27 Decr1 Diaph1 Dpys Dusp11 Ebpl Eef1g Eif3h Eif4a1 Emc3 Ephx1 Eps8l2 Etf1
F5 Fabp1 Fahd1 Fahd2a Fbxw5 Fetub Fgf9 Fndc3a Ftcd Furin G0s2 Gcgr Gch1 Gk Glod5 Glul Grhpr Grpel1 Gsta2 Gstm1 Haao Hadh Hadhb Herpud1 Hmga2
Hmgb1 Hnrnpk Hnrnpm Hp Hpn Hprt1 Hrg Hsd17b2 Hspa8 Htra1 Hypk Icam1 Igfbp2 Inhbe Inmt Irak1 Isyna1 Jade1 Kdelr1 Kdelr2 Pnp Lamp1 Lgals8 LOC679725 Lrp11
Lsr Mbl1 Med4 Mgat4b Mgmt Mgst1 Mmp2 Mpst Mrpl9 Mrps12 Mrps35 Mtarc2 Myh9 Naxd Ndfip1 Ndufa5 Nedd4 Nfe2l2 Nherf1 Nlgn2 Nme1 Nnt Nop53 Npm1 Oaf
Orm1 Os9 Osbpl9 Osgin1 Pbld1 Pemt Perp Pgrmc1 Phb2 Pnrc2 Polr2i Pon2 Popdc2 Ppcs Prdx1 Prelid1 Prkd3 Prph Psmb3 Psmb4 Psmb7 Psme1 Rack1 Rbbp7 Rbm8a
Reep6 RGD1561181 Rheb Rmnd5a Rnf130 Rpl10 Rpl10a Rpl12 Rpl23 Rpl29 Rpl32 Rpl35a Rpl39 Rps11 Rps15 Rps19 Rps20 Rps3a Rps5 Rps6 Rpsa Sars1 Sds Sec23b Sephs1
Sephs2 Serpina3n Serping1 Shmt2 Slc10a1 Slc2a2 Slco2b1 Slpi Snrpel1 Sparc Spcs3 Srsf11 Stard10 Stip1 Stmn1 Sult1a1 Tacr1 Tarbp2 Tcp1 Tent2 Tgoln2 Timm13 Tm9sf2 Tmed10 Tmed2
Tmem150a Tnfaip1 Tnfrsf9 Tnfsf12 Tpsb2 Ttn Tuba1b Txndc12 Ube2b Ugdh Ugp2 UGT1A6 Ung Uqcrh Uso1 Usp3 Vps51 Vtn Zc3h15-ps3

Down-regulated or lower (356):
Abhd14b, Abhd8, Abi1, Acaa2, Acadl, Acat1, Acly, Acox2, Acsl1, Acsl3, Acss2, Acta2, Adamtsl4, Adipor2, Adtrp, Aif1, Aldh6a1, Apcs, Apoa5, Apoc1, Apoe, Araf, Asgr1, Asic3, Tat,
Atp5f1d, Atp5mc1, Atp5mc3, Atp5pb, Atp5po, Atp6v0b, Atp6v1c1, Atraid, Avpr1a, Azgp1, Baat, Bckdhb, Bkgd, Bmal1, C18h18orf32, C1qa, C1qb, C1qc, C2, C4bpb, C9, Ca3, Canx, Carhsp1, Cavin3,
Ccl6, Cd302, Cd74, Cdc42, Cdc50a, Cdh17, Cdo1, Ceacam1, Cela1, Ces1c, CES5, Chka, Cideb, Clcn1, Clec4f, Clk4, Clpx, Comt, Cops9, Copz1, Cox7b, Cp, Cpq, Creg1, Creld2,
Crem, Csad, Csrp1, Cth, Ctsc, Ctsf, Cyp2a2, Cyp2c11, Cyp2c22, Cyp4b1, Dcxr, Ddc, Ddx6, Dexi, Dgat2, Dnajb9, Uox, Dpm2, Dusp7, Dynlt3, Ebp, Echs1, Eci3, Egfr, Ephx2,
Erp29, Esd, Ethe1, F10, Fads1, Fads2, Fah, Fasn, Fbxo9, Fcgrt, Fcna, Fdft1, Fem1b, Fmo1, Fyttd1, G6pc1, Gamt, Gbe1, Gc, Gchfr, Gck, Gckr, Gda, Gdi2, Gjb1,
Gls2, Gnmt, Gsta3, Gstt3, Hacd2, Hacl1, Hal, Helz2, Hibadh, Hoga1, Hsbp1, Hsd17b6, HSD3B, Hspa5, Ibsp, Idi1, Inpp5b, Insig2, Isca2, Itih3, Itih4, Katnbl1, Kcna2, Klf15, Klf9,
Klkb1, Kmt2b, Kynu, Lage3, Lamp2, Lamtor4, Ldha, Ldhal1, Lhpp, Litaf, Lman1, Lmbrd1, LOC100910973, LOC120101643, LOC302085, Lrp1, Lypla1, Lypla2, Macrod1, Magt1, Manf, Maob, Map2k5, Marchf6, Masp2,
Mat1a, Mcee, Mdfic, Mdh2, Me1, Mfn1, Mgat3, Mif, Mocs1, Mpc1, Mrpl15, Mrpl17, Mrpl41, Mrps23, Mrps24, Mrps33, Msmo1, Msrb1, Mtarc1, Mtch2, Mterf4, Mvd, Ndufa3, Ndufb10, Ndufb11,
Ndufb5, Ndufb8, Ndufs7, Nfib, Nipsnap1, Nit2, Nme2, Notch2, Nptxr, Nr1h4, Nrep, Nsdhl, Nt5e, Nxt1, Otc, P4hb, Pabir1, Pah, Palmd, Papss2, Pccb, Pck1, Pdia3, Pdia4, Pdk2,
Pecr, Pgam1, Pgap6, Pgk1, Pgrmc2, Pigr, Pkig, Pklr, Plau, Plg, Plpbp, Plpp3, Pmvk, Pnrc1, Pc, Polg2, Polr2c, Pon1, Ppa1, Ppp1r3c, Prdx4, Prodh1, Psma2, Psma5, Psma6,
Psmb2, Psmg1, Pttg1ip, Pxmp2, Pxmp4, Rab38, Ran, Rarres2, Rbp1, Rcbtb2, Rdh11, RGD1565157, Rida, Rnase4, Rnf5, Rnf8, Rnls, Rpl18, Rpl6, Rps10, Rps17, Rrp7a, RT1-Da, S100a16, S100b,
Sap18, Sar1b, Sc5d, Sccpdh, Scp2, Sdf2l1, Sdhb, Secisbp2l, Selenof, Selenop, Serf2, Serp1, Serpina10, Serpina3c, Serpina3m, Serpind1, Sert1, Sigmar1, Slc22a18, Slc22a7, Slc25a25, Slc34a2, Slc6a13, Slc7a9, Slco1a1,
Smad5, Smpd1, Sod1, Sqor, Srd5a1, Ssx2ip, St3gal6, Stac3, Stat2, Stt3b, Sub1, SULT1C1, Sult1e1, Sult2a1, Sumo3, Swi5, Tagln2, Taldo1, Tbca, Tfam, Tfrc, Thada, Timm23, Tln2, Tm4sf4,
Tmbim6, Tmcc2, Tmed7, Tmem134, Tmem176a, Tmem205, Tmem53, Tmem97, Tob2, Tprg1l, Tsc22d1, Tsku, Tspan31, Tst, Ttc13, Tubb4b, Txn1, Tyrobp, Ube2l6, Ubl3, Ugt2b15, Upb1, Uqcc2, Urah, Uxt,
Vkorc1, Vps29, Wbp2, Wfdc2, Yipf1, Znrf1

Gene set: Stanozolol-150 mg/kg in Water-Rat-Liver-1d
